# CPC008 PC3 24H-trichostatin a-10.0

Organism: Homo sapiens
Source: Enrichr library LINCS L1000 Chem Pert
Set type: genes differentially expressed after treatment with a drug or compound
Resource: https://clue.io/

Up-regulated or higher (201):
A2M, A4GALT, ACAT2, ADAM17, ADIPOR1, AHCYL2, AK2, AKR1C2, AKR1C3, ALDH1B1, AMDHD2, ANKMY1, ANKRA2, ANP32A, AOX1, AP1S1, APBB2, APMAP, APOE, ARHGAP12, ARHGAP28, ARHGEF18, ARID1A, ARL4C, ARMC1,
ASB4, ASPH, ATP5F1D, ATP5MJ, ATP6AP2, ATP6V0A2, ATXN1, ATXN2L, AVEN, BAP1, BBS1, BCL7B, BCL7C, BNIP3, BTD, C1orf116, C2CD3, CA12, CA4, CA5BP1, CACNA1D, CALD1, CAPG, CAPN10, CASQ2,
CCKBR, CCNA1, CCND1, CCND2, CD58, CDC14B, CDK10, CDK13, CDKN2A, CEACAM1, CFH, CHERP, CHMP4A, CHRDL1, CLCN7, CLDN18, CLPX, COG4, COL1A1, COL6A3, COPS7B, COPS8, COPZ2, CORO1A, CREG1,
CRH, CXCL3, CXCL5, CYP2C9, CYP39A1, DCAF11, DCTD, DDX52, DENND3, DGCR8, DHRS12, DKC1, DKK3, DNMT3L, DPM2, DPT, DR1, DST, DYNC1LI1, DYRK2, EDA, EDDM3B, EDEM3, EI24, ELK1,
EMG1, ENDOU, ENPP1, EPOR, ERBB3, ETV2, ETV5, FAM174C, FAM50B, FAM53C, FAS, FBXL12, FBXL14, FCER1G, FEZ2, FKBP3, FLVCR2, GABRA6, GADD45A, GDF10, GHR, GNAI3, GNAQ, GNB5, GOLGA1,
GP6, GSC2, GTF2E2, GUCY1B1, GUCY1B2, GYPA, H2BC4, HAB1, HDAC6, HIGD1B, HK2, HLA-DRA, HNF4G, HSPH1, IFT122, IGHM, INPP1, ISYNA1, ITCH, ITGA10, LAMA3, LAP3, LHCGR, MAMLD1, MAP2K2,
MAP3K4, MEIS3P1, MELK, MPIG6B, MTMR7, NAXD, NBR1, NCR3, NEU2, NFKB2, NOP14-AS1, NOTCH1, NPAS2, NR3C1, NSUN6, OAT, ODR4, OGFOD3, PAGR1, PDE3B, PMEPA1, PNP, PTK2B, RANBP9, REX1BD,
RPAIN, SLC25A14, SLC2A6, SLC5A6, SMC1A, SPP1, SZRD1, TAF1A, TAF4, TAX1BP1, TCP10L3, TCP11L1, TLL2, TMEM230, TMEM97, UBL4A, UBQLN2, UGGT1, VWA7, WASHC3, XK, ZNF586, ZNF813, ZNF814, ZNF816,
ZWINT

Down-regulated or lower (171):
TOP2A C2CD2 BICD2 COL5A1 EVI2B POLR1HASP IFNA14 COA1 ZNF93 NUP133 GTPBP4 DENR STAT5B FTSJ1 APPBP2 CASP10 GABRR2 HLA-DMA ASMT SMAD3 HAX1 SH3BP5 DUSP3 EHBP1 MYL9
EED CAPRIN1 NIPSNAP1 PCM1 AKT3 GFI1B FERMT2 MEF2C ADD3 CACNB1 CREB1 BTN3A1 RUVBL1 GAPDH ZNF84 FOXD2 AASDHPPT ALMS1 ART3 DICER1 POU2F2 ACTR5 FLJ11292 DUSP4 GTF2A1
ZP2 FBLN2 COL10A1 CDKN1C MVB12B FZD1 ZNF839 NPRL3 CDH10 CAND2 ANKRD27 RECK DMAC2L PPAN ZRSR2 AURKA ACSBG1 BMP7 TIMM17B MROH9 ELF4 CSPG5 IKBKB CD6 CYP1A1
FBLN1 EPHB1 GPR161 ATP8B2 COMMD4 GABRP RRN3 CLN8 CCNP CD47 POLG2 GPAA1 ARHGAP33 CENPM DCAF7 ALG12 TMCO1 ATP6V1D HCN2 MYBL2 GRM4 FHL1 ARL3 CHRNG CCZ1
RFX5 PLEKHH3 ATP2A3 UTP25 HR44 CRY2 B3GALT1 CCL5 AMACR FUBP1 CTAG2 DEGS1 ASGR1 BMP5 AP2S1 FEV KNL1 DNASE2 ZNHIT1 TCERG1 CGREF1 BCL2L10 TRAPPC6A PSMB8 CD24
CCL19 BHLHE40 MAPKAPK2 CD52 OXCT1 BRF2 CENPE SGF29 HBB DBP ACTN4 CYP2A7P1 AMIGO2 GLOD4 LINC01565 EPHA4 CHIC2 BUB1 CBX3 LYSET BLCAP CDC14B ZC2HC1C FBXO11 DAXX
KYAT3 PTPRC RPN1 EPRS1 C1orf56 VPS72 FDFT1 DCK KNG1 CAMK2G BLK H2BC8 CDKL5 CLOCK HROB CDV3 GMIP AIMP2 BBIP1 ZNRF4 COIL
